ANKRD55
Homo sapiens, Harmonizome dataset LINCS L1000 CMAP CRISPR Knockout Consensus Signatures

ankyrin repeat domain 55.  (NCBI Entrez Gene Database, 79722)

Link: https://ncbi.nlm.nih.gov/gene/79722
Set type: gene perturbation
Association: gene-gene associations by differential expression of gene A following perturbation of gene B
Measurement: gene expression by L1000 assay

Increased expression (250):
SKIC2, CNPY3, ETS2, SMC1A, MAP7, AQP3, ESR1, CXCL9, DNAJA3, SIK1, NAV2, NVL, KRT7, DDX21, S100A8, TNS3, PNN, TFRC, LIMCH1, HSPB8, HSPB1, SCGB2A1, CXCL14, PERP, H2AZ2,
DDX3X, UCP2, EGR1, FZD6, SLIT2, NR4A2, GNAS, MYO6, MCM2, ST3GAL1, ERBB3, PXDN, MTA1, DOCK9, GPX3, PYGL, MSLN, PITX1, C3, FRS2, PLAT, CD40, CUL4A, CA2, ZDHHC6,
HOMER2, PPL, IRS1, MTUS1, RAPSN, THBD, DES, KRT16, UPK1B, UBA6, FABP4, L1CAM, TP53, ITPR3, HSPA1A, CST6, NCOA3, CALCA, CPB1, BST2, ZMYND8, HNRNPA3, ADGRG6, MAST4, GPC1,
ADAMTSL3, SERPING1, MAN2A1, MYC, XPO7, WWC3, JMJD6, FBN2, RET, DNMT1, PLK2, DYNLL1, LAMA5, LDOC1, OBSL1, AGAP1, CALML5, SREK1, LAPTM4B, GABRE, HNRNPH3, PPP1R14B, LSM5, NNMT, TBC1D16,
AHNAK2, RGS1, MORC4, MBL2, SLTM, HTATSF1, FUT1, PLPP2, GDF15, IDO1, AMOTL2, MTDH, KRT18, GPNMB, RBM39, SF3B1, SERPINB8, UBR4, PTPN3, SLC20A1, NXN, PCDH17, SLPI, CR2, AOPEP,
BCHE, RBM26, ID1, SELENOW, LRRFIP1, NR5A1, PPFIBP1, NOP2, HNRNPM, PIEZO1, FADS1, ARHGAP29, ABCC10, HNRNPH1, LMAN1, ILF3, SEPTIN10, RBM25, CLIC5, PRKDC, SVIL, TACC2, HSPG2, SEPTIN2, SLCO3A1,
TCERG1, FLRT3, FOSB, ANXA3, EPS8L2, CTSV, SLC29A1, VEGFA, RREB1, EPHA2, TMEM45A, MEIS1, NOLC1, ELANE, RBM5, HHEX, AMIGO2, LRRC1, KCNK3, CTBP1, RGS5, MATN2, MIR22HG, SST, NCOR2,
MLXIP, GAB2, TXLNA, PSCA, LRIG1, LYZ, DKC1, TSPAN12, HNRNPDL, SLC19A2, CDK11A, CCNL2, KLF5, OLFML2A, CDC42BPB, SRF, ZBED5, ADGRL2, GTPBP2, CHD7, CD55, SLC75A1, TUBA4A, WASHC5, SPRY4,
MUC16, NSD2, CYB5R2, LEPROTL1, SH3BGRL3, WDR6, ANKS1A, BEX3, MET, RGS16, JUP, CXADR, YTHDC1, CDR2L, DDX39A, TNFRSF10B, HSPA4L, NR4A1, GPR161, BTBD3, MOCOS, SLC22A1, MMP1, ITGA6, CXCL11,
FOXF1, SLITRK5, U2AF2, HNRNPA2B1, AKAP8, S100A9, STC1, SLC35E2B, PRPF3, MNAT1, ITGA4, CERK, NCK2, STK3, PGGHG, HMGB1, HSP90AB1, VANGL1, INPPL1, SCARB2, HNRNPA1, DXO, COBLL1, FHOD1, TACC3

Decreased expression (250):
ADO LTF EIF1AY TUBB2A MT1E KDM5D MT1X IGFBP5 IGFBP2 IFITM1 CRYBG1 UCHL1 PENK AK4 GPM6B ZNF652 AKAP12 CYP1B1 HEPH MT1G CRK SLC15A2 FXYD3 MT1H NUDT11
H2AC25 TKTL1 SLC6A8 FABP7 NTRK2 CSRP3 COL5A2 SLC26A3 APOD FKBP1B MT1HL1 SLC16A1 PTGER4 LGALS1 AOC1 ATP8A1 TARP XYLT1 IGFBP6 ACTA2 HILPDA PIP5K1B PTN ISG15 CALB1
SLC2A10 IFI27 CLDN8 HERC5 MT1F SPARC JCHAIN MGP AMACR ZKSCAN1 ATXN1 KMO ERAP2 SPOCK1 METRN SFRP4 THY1 IFI6 AKT3 PDE4A GABRP SLC5A6 PTHLH SRC CD86
USP18 DDX3Y RPS4Y1 LRRN3 DCXR VCAN IFITM2 PCP4 EFEMP1 GPM6A KRT5 DMD RASGRP1 C1orf54 TLE4 TRAPPC3 FKBP11 EGR2 ADD3 DRC9 HERC6 MSMB OPN3 OAS2 TMEM176A
CD59 NPIPB3 BATF3 RBM34 CLDN7 LGALS3 CXCL12 ZFP36L2 IFI44L ANO3 CHKB ZNF277 VSNL1 NAP1L3 AKAP7 COCH SYT1 MYB IFIT5 F3 EFHD1 TMEM100 MAL NRN1 MYBPC1
PCSK5 ID4 ZNF430 AZGP1 IFI35 IFIT1 DNAJB9 MT2A MRPL40 LEFTY1 NDUFA8 COX7A1 TSPAN8 FCN1 TARBP1 MAGEH1 IKZF1 ANXA6 IL17RB SERPINE2 PHLDA1 NUDT4 AQP1 GUSBP3 KCNJ16
CD48 AQP9 GZMB IL13RA2 H2BC5 HMGCS2 SPINK1 ATP8B4 TMEM158 PPID TXNIP TCAF1 CA12 ADGRE1 NRCAM CNOT4 ADPRM YPEL1 GFAP TSPAN6 MXRA7 BACH2 H2AC8 PTPN7 SCGB2A2
TMSB15A ENTPD1 CHRDL1 SIRT3 GREB1 AREG MAMLD1 PIGR NME5 STAT4 SSX1 SYNGR3 LCP1 ZNF91 RUBCNL BAMBI NRBF2 PADI2 COG5 PTGER2 ARL4A DCN SLC16A4 TMEM106B PCCA
ITK ADAM12 CSRP2 RHOC SELENOP RRAGC ARID5B ZNF226 HPGD CSTF2T TRIM68 TNFSF10 BSG GM2A CARHSP1 POMZP3 ZNF426 SMARCD2 CCND2 PRF1 GLUL IL1RN CHPT1 MARCHF8 IL2RG
RNF128 GPR137B CRELD2 COL1A2 RUNDC3B TSPAN31 TCN1 ATP8B1 ARF5 ARL8B ECM2 KCNJ2 FHL1 S100B JAM2 PCOLCE2 PTTG1 TMPRSS2 DIXDC1 HOPX MPC2 S100A7 PIGZ ADAM22 SOBP
